# Placenta Cornelia Lange Cdls GSE138687 1

Organism: Mus musculus
Source: Enrichr library RNAseq Automatic GEO Signatures Mouse
Set type: genes differentially expressed between conditions of a GEO RNA-seq study

Up-regulated or higher (248):
Kpna2, Sfrp1, Zfp58, Commd4, Prdm16, Entpd4b, Slc68a1, Zfp977, Bin1, Gm13135, Gm13241, Rps7, Fuca1, Gramd2b, Rmnd1, Aaas, Sdhc, Gemin6, Snapc1, Gfra4, Ahcy, Dnlz, Copz2, Zfp997, Mri1,
Mvb12a, Pgap1, Zfp874a, Nemp2, Tgfb3, Ndufa13, Srp54b, Rpl36al, Rpl36a, Cdk5rap3, Trabd, Znf41-ps, Lrrn2, Uap1, Csf2ra, Rsl1, Rps18, 4833439L19Rik, Adgrl1, Akr1e1, Scnm1, Ighm, Rnaseh2b, Ecrg4, Cops9, Rps6,
Scd2, Sp140l2, Hspa8, Mrpl51, Rpl34, Ppih, Ppm1m, Ddx18, Gfod1, Rps15a, D8Ertd738e, Morc1, Dynlrb1, Vcp, Extl2, Nanos1, Tcfl5, Hapln4, Marco, 1110002E22Rik, Eomes, Coxfa4l3, Ttyh2, Mrps23, Eno1,
Rap2b, Vta1, Nlrp5-ps, Rpl30, Pcna, Trim21, Zfp157, Mboat2, Rpl3, Rps19, Rpusd4, Rap2a, Pik3ap1, Unc5a, Mtrex, Spn, Gadd45gip1, Lcorl, Slco3a1, Tomm22, Tmem14c, Ndufa7, Acp1, Mmadhc, Cyp2r1,
C1galt1, Fam20b, Nek11, Sema5b, BC002163, Phldb1, Fam177a, Slc25a20, Abhd8, Colgalt1, Leng9, Morf4l1, Tmem205, Stk33, Arf1, B4galnt2, Pyroxd1, Arpc1a, F2rl3, Anapc11, Use1, Rbbp8, Cpne8, Rps3, Sec61g,
Fcna, Nipbl, Capg, Uty, Nkd2, Eef1g, Adpgk, Zfp709, Lamtor3, Ogg1, Entpd4, H4c4, Ift122, Pop4, Nudt19, Timm8b, Mtfr1l, Trim34a, Atp5mc2, Mrpl24, Rpl24, Gm2381, Mettl3, Sdhb, Il10ra,
Rpl35a, Nrg4, Zfp984, Pold1, Hmgb1, Atp5mf, Zscan12, Tln2, Sfxn2, Ndufb7, Rpl13a, Uqcrb, Ndufc2, Plod1, Zfp944, Elob, Itm2c, Serpinf1, Sirt3, Adora2b, B3gnt8, Ddx4, Ak3, Mrpl3, Fancc,
Ccdc124, Zfp619, Fnta, Zfp459, Haus5, Abl2, Hmgn2, Tspyl1, Tmem126a, Zfp429, Rps14, Flywch1, Psmb1, Ivd, Gng5, Ndufa3, Nat8l, Rps28, Ptpn6, Srprb, Gapdh, Cyb5r4, Gm29216, Cfap97d2, Pbx4,
Clptm1l, Sarnp, Cop1, Siah2, Wdr83os, Cd5l, Poglut1, Micos13, Marveld2, Gm28661, Pfdn5, Miip, Srp54a, Kars1, Mns1, Endod1, Smim30, Pigp, Slc35e1, Ap1s1, Hsd11b2, Zfp493, Ift27, Moxd1, Rpl17,
Bag5, BC031181, Polr3k, Rpl21, Rpl29, Rabac1, Acadl, Mtus2, Rps2, Rpl11, Gm7488, Rbis, Tmem221, Pfkp, Cox14, Vamp3, Eaf2, Rpl26, Cog6, Babam1, Plac9, Rpl22

Down-regulated or lower (250):
Hsd17b2, L2hgdh, Ceacam13, Patl1, R3hdm2, Gm5133, H2-Q2, Slc45a4, Ciapin1, Gm14542, Arhgef10, Pdzd2, Tent2-ps1, Hemk1, Zfp512b, Ctnna2, Ogt, Mgll, Rps6ka1, Tmppe, Rab11fip5, Fam120a, Ppp6r3, Kdm5c, Ing4,
Shroom4, Hacd3, Map3k5, Dnmbp, Pex14, Rfwd3, Tpcn1, Jade3, Nynrin, Zfp738, Fbxw7, Rnf44, Tpra1, Tceanc, Pms2, Mprip, D5Ertd579e, Btg1c, Lzts2, Arid4b, Hivep2, Gorasp1, Cramp1, Dysf, Nod2,
Mtmr10, Spata2, Arid1b, Ehd4, Slc35d2, Osbpl8, Tnpo1, Llgl2, Pde4c, Susd3, Nosip, Zmym5, Zfp644, Acvrl1, Rgp1, Ubn1, Plekhm1, Ptch1, Gm15645, Plekhh1, Homer1, Luzp1, Gje1, Rb1, Crat,
Tmem94, Arhgap21, Garre1, Tspan1, Baiap2, Acox1, Atf1, Esrp2, Stambp, Synm, Akap12, Cep76, Zmym2, Map2k4, Itch, Lonrf3, Mrps6, Gpr157, Slc61a1, Bdh2, Terb2, Clec12a, Natd1, Purb, Ahcyl2,
Gba2, Atp9a, Vps37a, Trim12c, Mthfr, Slc30a2, Prom1, Slc20a1, Fnd3c2, Serac1, Ankrd35, Larp1, Rbpms2, Crtap, Zfp36l3, Ncoa2, BC034090, Kdm5b, Arhgap32, Cdip1, Med26, Efna4, Ptpn13, Tmem63a, Nipal2,
Tent4a, Stra6, Lnx2, Tead3, Lmx1b, Amot, Epb41, Qki, Dmrtc1c2, Ap1s3, Ppp2r3a, Poldip3, 1600014C10Rik, Fcho2, Tbc1d23, Pcgf3, Sde2, Ppp1r3f, Cfap418, Wwc2, Taf4b, Ppfia1, Eps8l2, Rapgef2, Clcn6,
Fbxw11, Atp13a3, Sik3, Elf3, Gm6325, Kat7, Ss18l1, B4galt1, Patj, Bbs9, Zfp982, Gm5898, Ube4a, Spen, Rasd1, Fkbp15, Pals1, Parp6, Lmtk2, Elovl4, Wwtr1, Mier3, Gm26587, Arhgef6, Slc25a36,
Lurap1, Xrn2, Gid4, Gbp11, Slmap, Numb, Sall1, Ripk4, Slc5a3, Mboat7, Satb2, Shroom2, Dlx3, Hcrtr2, Cmya5, Zdhhc9, Ptov1, Esrp1, Akirin2, Catsperg1, Ddi2, Snx21, Vcpkmt, Ppm1h, Pisd,
Tgfbrap1, Tmem144, Radil, Bach2, Slc17a5, Exoc3l4, Dmrtc1a, Spint1, Zfp458, Numa1, Rprd1b, Mtmr3, Kifc3, Taf1, Tbc1d20, Eea1, Rassf6, Slc25a51, Unc119b, Cdc42bpg, Tbc1d9, Zfand3, Adck1, Selenoi, Carmil1,
Cmah, 2900026A02Rik, Sema4b, Lrp6, Smad4, Sack1d, Aloxe3, Lepr, Pdpk1, Rnf216, Ess2, Pggt1b, Ankrd42, Rtf1, Cpeb2, Frmpd1, Rab22a, Kank1, Pgd, Bbx, Pla2g6, Hexb, Rab30, Kcnh6, Lrrc8a

Study: GSE138687
